Organism: Homo sapiens
Source: Harmonizome dataset LINCS L1000 CMAP Signatures of Differentially Expressed Genes for Small Molecules
Set type: small molecule perturbation
Association: gene-small molecule associations by differential expression of gene following small molecule perturbation
Measurement: gene expression by L1000 assay

Increased expression (23):
1060P11.3, ARG2, BASP1, CDKN1C, COLEC12, EDNRA, FXYD5, HSD17B11, IFITM1, IGF2BP3, ITGA6, LTA4H, NMU, PCK1, PLS1, RARRES1, SCNN1A, SLC1A1, SLC44A4, SYNGR3, TMSB15A, TUBB2B, VIM

Decreased expression (7):
DKK1, GPNMB, CHST2, PUF60, RRS1, HLA-DQA1, ZDHHC6

Gene set: BRD-K86269644_-666_MCF7_6.0_h_10.0_um
